# Asciminib_CHP-212

Organism: Homo sapiens
Source: Harmonizome dataset Tahoe Therapeutics Tahoe 100M Perturbation Atlas
Set type: drug perturbation
Association: gene-drug perturbation associations by differential expression of gene following drug perturbation
Measurement: gene expression by RNA-seq

Asciminib perturbation in CHP-212 cell line (Tahoe Therapeutics)

Increased expression (100):
DDX1, PLAT, HELZ, HSP90AA1, PCBP2, PTMA, ACSL3, GBE1, KMT2C, HSP90AB1, CDH2, POTEF, NPM1, ASPH, PPP2R2A, MYCN, LAMC1, SLMAP, UBA6, ENAH, MYO6, MEF2A, SMURF2, CRH, NUP58,
PABPC1, FNDC3B, CTNNB1, RPS17, ZNF148, MAP3K2, UBR5, HNRNPA1, RPS3, HNRNPA2B1, ITGB1, PRRC2C, TOP1, LIMCH1, SMARCC1, DHX9, SF3B1, HNRNPA3, PKM, PHIP, YWHAZ, SMAD3, ZFP36L1, WAC, SENP6,
CAMK1D, IGF2BP3, PPP1R15A, SPARC, PPP2R5E, TRA2A, FAM13A, ARRDC3, NAMPT, SIK3, RPL27, ABCF1, COPA, PNN, SEC23A, ARL8B, VIM, XPO1, TCP1, REV3L, KDM6A, ANKRD28, LRRFIP2, PLEKHA2, PPP4R2,
DCAF7, VAPA, PARD3, PGK1, MKLN1, SET, UBE2G1, MAP3K1, TIMP3, ASAP1, DNAJC5, MYL6, MEMO1, HNRNPH3, CCND1, CDH13, CSDE1, HIVEP2, ADNP, NUP153, MSI2, YWHAQ, AFF3, CRY1, YWHAG

Decreased expression (100):
IGF2, GAPDH, SYT1, LGR5, PTPRD, NCAM2, BPTF, TPST1, LINGO2, FRMD4A, MEIS2, RBMS3, CDH10, LSAMP, PLPP1, RNF213, TCF7L2, VCL, GPC5, PHF3, P4HB, HSP90B1, NRP1, TMTC2, CHD9,
RIGI, NRG1, AKAP12, HAND2, TANC1, ZBTB20, RALYL, KLHL13, SOS1, MBD5, FMN1, SIK2, MDM2, PDE10A, PARP14, ADAMTS9, MYO9A, GLCCI1, ZSWIM6, ZC3H11A, NBEAL1, SP100, CCDC47, SMC4, HDLBP,
PTPRK, NDRG1, MBNL2, CEP95, MBTD1, ARB2A, TAS2R14, TRPS1, COL4A5, IFI16, NPEPPS, FNDC3A, CSNK1A1, TOP2A, ANTXR1, SLC25A37, UNC5C, IRS1, COL3A1, FKBP10, ARF1, HSPA5, SLC38A2, SENP5, PDE3A,
NF1, THOC2, HDX, TIMP2, PLCB1, EXOC4, CACNA2D1, NFE2L2, ZNF33B, DST, UBE2O, TRIO, CACNB2, KCNT2, ADAMTS1, RBM39, RAB21, LRFN5, FHIT, SYNPO2, ADGRB3, SPAG9, PLEKHA5, DENND4A, APTX
